# CPD002 PC3 24H-butamben-10.0

Organism: Homo sapiens
Source: Enrichr library LINCS L1000 Chem Pert
Set type: genes differentially expressed after treatment with a drug or compound
Resource: https://clue.io/

Up-regulated or higher (64):
RTN3, GOLT1B, KBTBD11, MLEC, TBC1D1, KCNQ2, CDC14A, EIF4B, ZFAND5, AAK1, IGHM, WASHC3, PLXNB2, NOX4, RREB1, HUS1, ITPR1, IL16, VIPAS39, NPTN, PNP, IDH3A, ARHGAP19, WFDC8, HUNK,
KIF22, KERA, BRD3OS, TANC2, LRRC41, ITGA2, DTX2, DNTTIP2, ZNF33B, NRIP3, P2RY2, TJAP1, RPS16, GABPB1, ITIH4, MARS1, CLCNKB, ITGB2, SPICE1, P2RX5, ADD3, IQSEC3, SYNRG, ANAPC5, PLSCR2,
GAPDH, PGAM1, LSM14A, RBCK1, TBX10, ITGA2B, PDE6G, P2RY14, CEP104, IDUA, NEU2, SLC25A4, CAST, AAGAB

Down-regulated or lower (68):
ESRRA, FOXG1, DDX3X, AKR1C1, C2, FDFT1, CMPK1, PIN1, DHRS2, APBB2, ARHGAP25, ESR1, PPIL2, ASB4, PRB1, GHRHR, ASIC2, GATA3, CCL5, ASRGL1, ALOXE3, CPN2, EHMT1, ENOPH1, RASGRF1,
CLDN7, PLXND1, CALM1, WIPI1, PGRMC1, IARS2, BABAM2, ARRB2, CPS1, DSCR4, COL8A1, HLTF, ANKRA2, AGPAT1, AGRN, CEP83, APBA1, CDK10, PAK6, C1orf35, ADAMTS2, CROCC, BMP10, CD8B, PRKACA,
FGFR2, CENPM, CPNE3, CIB2, HADHB, GBX2, CAB39, CYP51A1, ADAT1, DEPDC5, ACAT2, APOC4, HCG4, GPATCH8, GRTP1, ADAM3A, CD33, PVRIG
